Organism: Homo sapiens
Source: Harmonizome dataset CMAP Signatures of Differentially Expressed Genes for Small Molecules
Set type: small molecule perturbation
Association: gene-small molecule associations by differential expression of gene following small molecule perturbation
Measurement: gene expression by microarray

Increased expression (98):
A2M, ACKR5, ACSL5, ADAM17, ADARB1, AKT3, ALDOAP2, APAF1, BCL2L10, BICDL1, CACNG1, CBFA2T2, CCDC28A, CCNG2, CD74, CDC25C, CDK13, CFAP70, CLDN17, CNOT4, CYLD, DNAH17, EPHB1, EPHX2, ESR1,
FAXDC2, FBXO40, GABARAPL1, GJA4, GLS, GPR143, GRB7, H2AC11, H2BC6, H3C10, H3C6, HAMP, HAS2, HBP1, HIVEP3, IGLV4-60, ING4, IRF2BP1, IRS2, KEL, KLF6, KLHL24, LAT2, LILRA6, LOXL2,
LYZL6, MARF1, MDM2, MST1R, MTCL2, MTHFR, MTSS2, MUC5AC, MXD4, MYL4, N4BP3, NDE1, NR4A1, NR4A2, NTRK2, NUDT7, PAPPA, PBXIP1, PCSK6, PNRC1, RABEP2, RASSF2, RAVER2, RB1, SCN10A,
SERPINI1, SLC17A4, SLC43A3, SPRR2B, SPTB, SPTBN1, STAB2, STON1, SYN3, TCP11L1, TEX15, TMEM8B, TMT1A, TNKS, TRAK1, TRIM10, TXNIP, UPF3A, USP53, VN1R1, ZMIZ2, ZNF3, ZNF37BP

Decreased expression (98):
TMEM62, PER3, PHLDA2, DBNDD1, INPP5A, ZNF219, KCTD5, LIN7A, CFD, RAB3A, MPI, PTDSS2, KREMEN2, NOP2, CHAC1, SUSD4, KAT2A, RAI14, PP14571, SMCO4, PUS1, AEN, TYW2, PLA2G3, KRT15,
RGS19, ARHGEF16, TLCD3A, NACC2, ROBO1, DBN1, NLRX1, SULT2B1, TRMU, CCNO, DNMT3A, SLC25A32, NES, TARP, ZNF696, RRP15, MOGS, P2RY2, PES1, FCHO1, SLC27A6, TEDC2, EFNA3, LZTS3, SUPT3H,
PPAN, RIBC2, OSGIN1, PODXL2, ACTR8, PARD6A, LRFN4, ELOVL4, CYP26A1, AKAP12, ZNF804A, FJX1, WLS, P2RY6, FUT1, CTPS1, SLC2A6, KCNF1, GJA1, SGK1, EGR3, SLC9A1, ANP32A-IT1, ALDH3B1, HOXA4,
CA5BP1, CORO1A, IFRD1, MMP15, ZNF668, SLC25A23, SCN1B, FAIM, RPL13P5, MICAL3, MALL, C5AR2, FOXRED2, MOCOS, BGLAP, ADORA2B, ACOX3, FAM169A, ELMO3, HCFC2, DUSP8, MIR22HG, ASPHD1

Set: LY-294002-5596
